Organism: Homo sapiens
Source: Harmonizome dataset Tahoe Therapeutics Tahoe 100M Perturbation Atlas
Set type: drug perturbation
Association: gene-drug perturbation associations by differential expression of gene following drug perturbation
Measurement: gene expression by RNA-seq

Increased expression (100):
- ERRFI1 (ERBB receptor feedback inhibitor 1)
- HSP90AB1 (heat shock protein 90 alpha family class B member 1)
- MORF4L2 (mortality factor 4 like 2)
- KRT18 (keratin 18)
- PABPC1 (poly(A) binding protein cytoplasmic 1)
- EEF2 (eukaryotic translation elongation factor 2)
- COPA (coat protein complex I subunit alpha)
- RPS4X (ribosomal protein S4 X-linked)
- NUP58 (nucleoporin 58)
- SET (SET nuclear proto-oncogene)
- STAT3 (signal transducer and activator of transcription 3)
- KMT2D (lysine methyltransferase 2D)
- HELZ (helicase with zinc finger)
- TOP2A (DNA topoisomerase II alpha)
- HSPA8 (heat shock protein family A (Hsp70) member 8)
- ARID1A (AT-rich interaction domain 1A)
- KMT2E (lysine methyltransferase 2E (inactive))
- ZCCHC7 (zinc finger CCHC-type containing 7)
- PRPF8 (pre-mRNA processing factor 8)
- CAMTA1 (calmodulin binding transcription activator 1)
- UBAP2L (ubiquitin associated protein 2 like)
- ACTN1 (actinin alpha 1)
- HNRNPA3 (heterogeneous nuclear ribonucleoprotein A3)
- PAPOLA (poly(A) polymerase alpha)
- MINK1 (misshapen like kinase 1)
- CSNK1A1 (casein kinase 1 alpha 1)
- MXI1 (MAX interactor 1, dimerization protein)
- ARRDC3 (arrestin domain containing 3)
- ACBD3 (acyl-CoA binding domain containing 3)
- EEF1A1 (eukaryotic translation elongation factor 1 alpha 1)
- TMEM165 (transmembrane protein 165)
- HSPA9 (heat shock protein family A (Hsp70) member 9)
- AKAP9 (A-kinase anchoring protein 9)
- SNRNP200 (small nuclear ribonucleoprotein U5 subunit 200)
- RAB6A (RAB6A, member RAS oncogene family)
- YWHAG (tyrosine 3-monooxygenase/tryptophan 5-monooxygenase activation protein gamma)
- IGF2 (insulin like growth factor 2)
- SCD (stearoyl-CoA desaturase)
- ZFC3H1 (zinc finger C3H1-type containing)
- CANX (calnexin)
- RPS2 (ribosomal protein S2)
- SEC31A (SEC31 homolog A, COPII component)
- TFG (trafficking from ER to golgi regulator)
- TPM3 (tropomyosin 3)
- SF3B1 (splicing factor 3b subunit 1)
- RNMT (RNA guanine-7 methyltransferase)
- PRELID2 (PRELI domain containing 2)
- TNPO3 (transportin 3)
- EIF2AK3 (eukaryotic translation initiation factor 2 alpha kinase 3)
- PREPL (prolyl endopeptidase like)
- PFKFB4 (6-phosphofructo-2-kinase/fructose-2,6-biphosphatase 4)
- P4HA1 (prolyl 4-hydroxylase subunit alpha 1)
- ELP2 (elongator acetyltransferase complex subunit 2)
- NCAPD2 (non-SMC condensin I complex subunit D2)
- DLGAP4 (DLG associated protein 4)
- SREBF2 (sterol regulatory element binding transcription factor 2)
- ZNF292 (zinc finger protein 292)
- NONO (non-POU domain containing octamer binding)
- GBE1 (1,4-alpha-glucan branching enzyme 1)
- ERO1A (endoplasmic reticulum oxidoreductase 1 alpha)
- DLGAP5 (DLG associated protein 5)
- AKAP10 (A-kinase anchoring protein 10)
- TRPC4AP (transient receptor potential cation channel subfamily C member 4 associated protein)
- KMT5B (lysine methyltransferase 5B)
- LDHA (lactate dehydrogenase A)
- PHF21A (PHD finger protein 21A)
- UBE2H (ubiquitin conjugating enzyme E2 H)
- SRP54 (signal recognition particle 54)
- GIGYF2 (GRB10 interacting GYF protein 2)
- SFTPA2 (surfactant protein A2)
- ACTR3 (actin related protein 3)
- BIRC6 (baculoviral IAP repeat containing 6)
- P4HB (prolyl 4-hydroxylase subunit beta)
- TBC1D23 (TBC1 domain family member 23)
- CSDE1 (cold shock domain containing E1)
- CALU (calumenin)
- GOLGA4 (golgin A4)
- YBX1 (Y-box binding protein 1)
- PNN (pinin, desmosome associated protein)
- RBPJ (recombination signal binding protein for immunoglobulin kappa J region)
- NOP58 (NOP58 ribonucleoprotein)
- UBQLN1 (ubiquilin 1)
- WDR45B (WD repeat domain 45B)
- PCBP2 (poly(rC) binding protein 2)
- TMEM39A (transmembrane protein 39A)
- CEP192 (centrosomal protein 192)
- SEC24A (SEC24 homolog A, COPII component)
- HUWE1 (HECT, UBA and WWE domain containing E3 ubiquitin protein ligase 1)
- STT3B (STT3 oligosaccharyltransferase complex catalytic subunit B)
- SPTBN1 (spectrin beta, non-erythrocytic 1)
- ARFGAP1 (ARF GTPase activating protein 1)
- SNX14 (sorting nexin 14)
- NDRG1 (N-myc downstream regulated 1)
- KMT2C (lysine methyltransferase 2C)
- SHC1 (SHC adaptor protein 1)
- NOTCH2 (notch receptor 2)
- TMEM14B (transmembrane protein 14B)
- CLTC (clathrin heavy chain)
- BNIP3L (BCL2 interacting protein 3 like)
- APP (amyloid beta precursor protein)

Decreased expression (100):
- GAPDH (glyceraldehyde-3-phosphate dehydrogenase)
- TFPI2 (tissue factor pathway inhibitor 2)
- AKAP12 (A-kinase anchoring protein 12)
- TMSB10 (thymosin beta 10)
- GRAMD1B (GRAM domain containing 1B)
- YBX3 (Y-box binding protein 3)
- TXNRD1 (thioredoxin reductase 1)
- VIM (vimentin)
- OSMR (oncostatin M receptor)
- ACTG1 (actin gamma 1)
- STAT1 (signal transducer and activator of transcription 1)
- IGF1R (insulin like growth factor 1 receptor)
- RPL35A (ribosomal protein L35a)
- THSD4 (thrombospondin type 1 domain containing 4)
- PTMA (prothymosin alpha)
- MTHFD1L (methylenetetrahydrofolate dehydrogenase (NADP+ dependent) 1 like)
- RPS21 (ribosomal protein S21)
- SMURF2 (SMAD specific E3 ubiquitin protein ligase 2)
- MYL12B (myosin light chain 12B)
- SLC38A2 (solute carrier family 38 member 2)
- EXT1 (exostosin glycosyltransferase 1)
- RPLP1 (ribosomal protein lateral stalk subunit P1)
- RIMS2 (regulating synaptic membrane exocytosis 2)
- IMMP2L (inner mitochondrial membrane peptidase subunit 2)
- DDX5 (DEAD-box helicase 5)
- HSP90AA1 (heat shock protein 90 alpha family class A member 1)
- PHLDB2 (pleckstrin homology like domain family B member 2)
- CDK17 (cyclin dependent kinase 17)
- TPT1 (tumor protein, translationally-controlled 1)
- DNAH14 (dynein axonemal heavy chain 14)
- PHLDA1 (pleckstrin homology like domain family A member 1)
- RPLP0 (ribosomal protein lateral stalk subunit P0)
- EIF4G3 (eukaryotic translation initiation factor 4 gamma 3)
- TM4SF1 (transmembrane 4 L six family member 1)
- HNRNPA2B1 (heterogeneous nuclear ribonucleoprotein A2/B1)
- YWHAB (tyrosine 3-monooxygenase/tryptophan 5-monooxygenase activation protein beta)
- NFE2L2 (NFE2 like bZIP transcription factor 2)
- EXOC4 (exocyst complex component 4)
- RPL19 (ribosomal protein L19)
- EGR1 (early growth response 1)
- KPNA4 (karyopherin subunit alpha 4)
- PARP14 (poly(ADP-ribose) polymerase family member 14)
- ZFAND3 (zinc finger AN1-type containing 3)
- RPL12 (ribosomal protein L12)
- ATP1B3 (ATPase Na+/K+ transporting subunit beta 3)
- EIF5B (eukaryotic translation initiation factor 5B)
- SEMA3C (semaphorin 3C)
- ZNFX1 (zinc finger NFX1-type containing 1)
- HLA-B (major histocompatibility complex, class I, B)
- ELL2 (elongation factor for RNA polymerase II 2)
- RPL34 (ribosomal protein L34)
- LOC112694756 (uncharaterized LOC112694756)
- EIF2AK2 (eukaryotic translation initiation factor 2 alpha kinase 2)
- AHNAK (AHNAK nucleoprotein)
- PLSCR1 (phospholipid scramblase 1)
- PNPT1 (polyribonucleotide nucleotidyltransferase 1)
- CAVIN1 (caveolae associated protein 1)
- DNAJA1 (DnaJ heat shock protein family (Hsp40) member A1)
- RPL9 (ribosomal protein L9)
- RPLP2 (ribosomal protein lateral stalk subunit P2)
- CCT4 (chaperonin containing TCP1 subunit 4)
- TPI1 (triosephosphate isomerase 1)
- HERC4 (HECT and RLD domain containing E3 ubiquitin protein ligase 4)
- ATP11A (ATPase phospholipid transporting 11A)
- PTK2 (protein tyrosine kinase 2)
- CCND1 (cyclin D1)
- PRRC2B (proline rich coiled-coil 2B)
- ITGA2 (integrin subunit alpha 2)
- RPS19 (ribosomal protein S19)
- IFI6 (interferon alpha inducible protein 6)
- TRIP12 (thyroid hormone receptor interactor 12)
- CALM2 (calmodulin 2)
- PFN1 (profilin 1)
- H1-0 (H1.0 linker histone)
- RPL38 (ribosomal protein L38)
- MYL12A (myosin light chain 12A)
- IER3 (immediate early response 3)
- CSGALNACT1 (chondroitin sulfate N-acetylgalactosaminyltransferase 1)
- HMGA2 (high mobility group AT-hook 2)
- NHS (NHS actin remodeling regulator)
- PDE10A (phosphodiesterase 10A)
- HNRNPH1 (heterogeneous nuclear ribonucleoprotein H1)
- S100A11 (S100 calcium binding protein A11)
- BICD1 (BICD cargo adaptor 1)
- VDAC1 (voltage dependent anion channel 1)
- POTEF (POTE ankyrin domain family member F)
- NAP1L1 (nucleosome assembly protein 1 like 1)
- RAB7A (RAB7A, member RAS oncogene family)
- LDHB (lactate dehydrogenase B)
- ASAP1 (ArfGAP with SH3 domain, ankyrin repeat and PH domain 1)
- S100A6 (S100 calcium binding protein A6)
- PMP22 (peripheral myelin protein 22)
- RTN4 (reticulon 4)
- YAP1 (Yes1 associated transcriptional regulator)
- ZSWIM6 (zinc finger SWIM-type containing 6)
- SMAD3 (SMAD family member 3)
- ATP5F1E (ATP synthase F1 subunit epsilon)
- SLC4A7 (solute carrier family 4 member 7)
- EIF4G2 (eukaryotic translation initiation factor 4 gamma 2)
- RIGI (RNA sensor RIG-I)

Gene set: Econazole_NCI-H23
Econazole perturbation in NCI-H23 cell line (Tahoe Therapeutics)
